Gene set: CPC016 HT29 6H-cucurbitacin i-10.0
Species: Homo sapiens
Database: Enrichr library LINCS L1000 Chem Pert
Set type: genes differentially expressed after treatment with a drug or compound
Resource: https://clue.io/

Up-regulated or higher (71):
PIGB, EPB41L2, AP2S1, HEY1, EDEM3, RARB, DNAH9, TNK2, SYK, B3GALT1, CDHR1, PDIA3, FDFT1, ANKRA2, PNLIPRP2, ERLIN1, ISG20, RAD51C, RNH1, JPT2, CAV1, HRC, CCL25, IFNGR1, HLF,
HNRNPAB, ARHGEF3, MNAT1, GLP2R, APOOL, CYTH1, XPNPEP2, HEMK1, ALDH3A1, CASP1, STUM, COL1A1, GPR22, APEH, RAC2, GABRB3, ACTL7B, ACTL8, PMM2, HDC, ADRA2A, BTD, AIRIM, ST3GAL6, RRP1B,
FAM149B1, ACTG1, CAPZA2, CAPN10, AKR1B1, TRIM13, APOE, ATP6V1C1, POLD4, BLVRB, DKK3, C5, AP1M2, ITGB3BP, DNAI2, NFATC3, PMPCA, C2CD5, RAP1GAP, MVB12B, BOP1

Down-regulated or lower (24):
- LMX1B (LIM homeobox transcription factor 1 beta)
- BTBD7 (BTB domain containing 7)
- CTTN (cortactin)
- NUS1P3 (NUS1 pseudogene 3)
- TDRD3 (tudor domain containing 3)
- BZW1 (basic leucine zipper and W2 domains 1)
- DDX3X (DEAD-box helicase 3 X-linked)
- MAPKAPK2 (MAPK activated protein kinase 2)
- TIMM17B (translocase of inner mitochondrial membrane 17B)
- STAT5B (signal transducer and activator of transcription 5B)
- JADE2 (jade family PHD finger 2)
- HAND2 (heart and neural crest derivatives expressed 2)
- LIG3 (DNA ligase 3)
- H4C4 (H4 clustered histone 4)
- RECK (reversion inducing cysteine rich protein with kazal motifs)
- ITGB5 (integrin subunit beta 5)
- EGFR (epidermal growth factor receptor)
- FOXM1 (forkhead box M1)
- ADAM23 (ADAM metallopeptidase domain 23)
- PRR16 (proline rich 16)
- ADK (adenosine kinase)
- ANAPC5 (anaphase promoting complex subunit 5)
- LDAH (lipid droplet associated hydrolase)
- YRDC (yrdC N6-threonylcarbamoyltransferase domain containing)
